CPC004 HA1E 6H-doxorubicin-10.0
Homo sapiens, Enrichr library LINCS L1000 Chem Pert

Set type: genes differentially expressed after treatment with a drug or compound
Resource: https://clue.io/

Up-regulated or higher (113):
- ABCE1 (ATP binding cassette subfamily E member 1)
- ACSF2 (acyl-CoA synthetase family member 2)
- ACTB (actin beta)
- ADAM17 (ADAM metallopeptidase domain 17)
- ADCK2 (aarF domain containing kinase 2)
- AGER (advanced glycosylation end-product specific receptor)
- AHCYL2 (adenosylhomocysteinase like 2)
- AK2 (adenylate kinase 2)
- AKAP7 (A-kinase anchoring protein 7)
- APOA1 (apolipoprotein A1)
- APOBEC3A (apolipoprotein B mRNA editing enzyme catalytic subunit 3A)
- APOBEC3B (apolipoprotein B mRNA editing enzyme catalytic subunit 3B)
- APOE (apolipoprotein E)
- ASCL1 (achaete-scute family bHLH transcription factor 1)
- ASS1 (argininosuccinate synthase 1)
- ATP6V0A1 (ATPase H+ transporting V0 subunit a1)
- ATP6V0E1 (ATPase H+ transporting V0 subunit e1)
- ATP6V1F (ATPase H+ transporting V1 subunit F)
- ATP8B2 (ATPase phospholipid transporting 8B2)
- ATXN2L (ataxin 2 like)
- BCKDHB (branched chain keto acid dehydrogenase E1 subunit beta)
- BCL6 (BCL6 transcription repressor)
- BIK (BCL2 interacting killer)
- C2CD2L (C2CD2 like)
- C6orf120 (chromosome 6 open reading frame 120)
- CASQ2 (calsequestrin 2)
- CDIP1 (cell death inducing p53 target 1)
- CELSR1 (cadherin EGF LAG seven-pass G-type receptor 1)
- CHRNA2 (cholinergic receptor nicotinic alpha 2 subunit)
- CLASP2 (cytoplasmic linker associated protein 2)
- COLGALT2 (collagen beta(1-O)galactosyltransferase 2)
- COPZ1 (coat protein complex I subunit zeta 1)
- CPNE6 (copine 6)
- CPSF7 (cleavage and polyadenylation specific factor 7)
- CRAT (carnitine O-acetyltransferase)
- CRY2 (cryptochrome circadian regulator 2)
- CTLA4 (cytotoxic T-lymphocyte associated protein 4)
- CTNNAL1 (catenin alpha like 1)
- CYBB (cytochrome b-245 beta chain)
- CYP1A2 (cytochrome P450 family 1 subfamily A member 2)
- DCAF11 (DDB1 and CUL4 associated factor 11)
- DPT (dermatopontin)
- DYNC1LI2 (dynein cytoplasmic 1 light intermediate chain 2)
- EID1 (EP300 interacting inhibitor of differentiation 1)
- EIF3J (eukaryotic translation initiation factor 3 subunit J)
- ELP4 (elongator acetyltransferase complex subunit 4)
- EPS15 (epidermal growth factor receptor pathway substrate 15)
- EPS8 (EGFR pathway substrate 8, signaling adaptor)
- FERMT2 (FERM domain containing kindlin 2)
- GSTK1 (glutathione S-transferase kappa 1)
- H2AZ1 (H2A.Z variant histone 1)
- HTR3A (5-hydroxytryptamine receptor 3A)
- HUNK (hormonally up-regulated Neu-associated kinase)
- IGF2R (insulin like growth factor 2 receptor)
- IGFALS (insulin like growth factor binding protein acid labile subunit)
- IL16 (interleukin 16)
- IMPG1 (interphotoreceptor matrix proteoglycan 1)
- ITCH (itchy E3 ubiquitin protein ligase)
- ITGA10 (integrin subunit alpha 10)
- ITGA2B (integrin subunit alpha 2b)
- ITGB3 (integrin subunit beta 3)
- ITSN1 (intersectin 1)
- KCNQ1 (potassium voltage-gated channel subfamily Q member 1)
- KDM6A (lysine demethylase 6A)
- KIF15 (kinesin family member 15)
- KIF22 (kinesin family member 22)
- KRT5 (keratin 5)
- LAMB4 (laminin subunit beta 4)
- LASP1 (LIM and SH3 protein 1)
- LEPR (leptin receptor)
- LONP2 (lon peptidase 2, peroxisomal)
- MAP2K2 (mitogen-activated protein kinase kinase 2)
- MAPRE3 (microtubule associated protein RP/EB family member 3)
- MEIS3P1 (Meis homeobox 3 pseudogene 1)
- MRPL24 (mitochondrial ribosomal protein L24)
- MSX1 (msh homeobox 1)
- MTMR7 (myotubularin related protein 7)
- NABP2 (nucleic acid binding protein 2)
- NBR1 (NBR1 autophagy cargo receptor)
- NCR3 (natural cytotoxicity triggering receptor 3)
- NPAS1 (neuronal PAS domain protein 1)
- NPBWR2 (neuropeptides B and W receptor 2)
- NR2F6 (nuclear receptor subfamily 2 group F member 6)
- NR3C1 (nuclear receptor subfamily 3 group C member 1)
- NR3C2 (nuclear receptor subfamily 3 group C member 2)
- NUDT7 (nudix hydrolase 7)
- OLFM1 (olfactomedin 1)
- OPRM1 (opioid receptor mu 1)
- P2RY2 (purinergic receptor P2Y2)
- PHC1 (polyhomeotic homolog 1)
- PMP22 (peripheral myelin protein 22)
- PMPCA (peptidase, mitochondrial processing subunit alpha)
- PNLIPRP2 (pancreatic lipase related protein 2 (gene/pseudogene))
- PRAF2 (PRA1 domain family member 2)
- PRKCI (protein kinase C iota)
- PRR16 (proline rich 16)
- PSMB4 (proteasome 20S subunit beta 4)
- RARB (retinoic acid receptor beta)
- RREB1 (ras responsive element binding protein 1)
- SEC63 (SEC63 protein translocation regulator)
- SEPTIN6 (septin 6)
- SLC26A1 (solute carrier family 26 member 1)
- ST3GAL6 (ST3 beta-galactoside alpha-2,3-sialyltransferase 6)
- SYNRG (synergin gamma)
- TBC1D1 (TBC1 domain family member 1)
- TG (thyroglobulin)
- TGFBR2 (transforming growth factor beta receptor 2)
- TGM2 (transglutaminase 2)
- TNFRSF25 (TNF receptor superfamily member 25)
- TP53AIP1 (tumor protein p53 regulated apoptosis inducing protein 1)
- WASHC3 (WASH complex subunit 3)
- ZKSCAN4 (zinc finger with KRAB and SCAN domains 4)
- ZNF821 (zinc finger protein 821)

Down-regulated or lower (208):
AASS, ABCA5, ABCA6, ABCB6, ABCC3, ABCD2, ABCF1, ACOX3, ACTB, ACTL7B, ACTL8, ADAM11, ADAM22, ADAMTS2, ADCY10, ADCY2, ADH5, AGPAT4, AICDA, ALDH3B2, ALOX12, ALX3, AMDHD2, ANGPTL2, ANKRD10,
ANKRD36BP2, ANPEP, ANXA5, AQP1, ARHGAP25, ARHGAP28, ARHGAP32, ARHGAP44, ARID5B, ARIH2, ARL4D, ARRB2, ARSL, ASMT, ASMTL-AS1, ASPN, ATP2B3, ATXN7L1, AUP1, B4GALT1, BABAM2, BCR, BIN3-IT1, BNIP3L, BRD4,
BTG3, C11orf71, C5, CA12, CACNB1, CALM1, CALU, CAPRIN1, CARMIL1, CASP3, CASP6, CBFB, CBR3, CCDC59, CCHCR1, CCL5, CCN2, CCND3, CCNT2, CCR9, CD163, CD180, CD6, CD63, CD7,
CDC42EP2, CDK11A, CEP85, CFLAR, CHD7, CHI3L1, CLK4, CLN8, COL9A2, COPS7A, CSNK1G1, CSTB, CTF1, CTRL, CYLD, CYP20A1, CYP27B1, CYP2A7, CYP3A43, CYRIA, DAXX, DDX3X, DDX4, DENND1C, DEPDC5,
DHRS11, DHX34, DKK3, DMAC2L, DNAI2, DNAJA3, DNAL4, DNALI1, DPP6, DUS1L, EDNRB, EED, EEF1D, EHMT1, EIF3M, EIF4A1, ELAC1, ELF5, EML3, EPB41L2, ESPL1, EXOC3, FAM13A, FAM149B1, FAM162A,
FBXL12, FCHSD2, FDFT1, FGFR1, FKBP4, FLJ42627, FTCD, GABRB3, GALNS, GALNT11, GALNT7, GGTLC2, GINS4, GIP, GJB1, GLP2R, GNA12, GNPDA1, GPX7, GSK3A, GTF2E2, GYPA, GYS1, HAND2, HCG4,
HDGFL3, HEG1, HIKESHI, HOMER2, HOXA2, HROB, HTATSF1, ICAM1, IGF2R, JADE2, JMJD6, JPT2, KAT6A, KHDC4, KIF14, KIF5C, KLHL21, KLHL35, LIPA, LYRM1, MAP2K5, MAPKAPK2, MELK, MNAT1, MUC1,
NALF2, NNT, NOSIP, NPC1, NUS1P3, OXA1L, PHGDH, PRCP, PSMD2, PSME4, PSPH, PTK2B, RAB3GAP1, RAC2, RALA, RECK, RXYLT1, SESN1, SGCB, SH3BP5, SKIC2, SLC25A14, SMNDC1, SORBS3, SPAG7,
STAT3, STAT5B, TCERG1, TMCO1, TP53BP1, TWF2, WASHC5, ZNF586
